AA-52-JS03_10uM
Homo sapiens, Harmonizome dataset NIBR DRUG-seq U2OS MoA Box Gene Expression Profiles

Dose=10uM, Combretastatin A4, Microtubule Polymerization Inhibitors targeting TUBA4A, TUBB2A, TUBA1A, TUBA1B, TUBB3, TUBB4A, TUBB4B, TUBB1, TUBB6, TUBA1C, TUBA3E, TUBA3D, TUBB8, TUBB2B, TUBA3C, TUBG1, TUBG2, TUBD1, TUBA8 (Novartis, 5351344)

Link: https://pubchem.ncbi.nlm.nih.gov/compound/5351344
Set type: drug perturbation
Association: gene-drug perturbation associations by differential expression of gene following drug perturbation
Measurement: gene expression by RNA-seq

Increased expression (604):
KRT17, TAGLN, MT2A, CSRP1, ATP6V0B, TIMP1, HRNR, SDC4, CDC20, RHOC, UPP1, MT1E, PDLIM4, HSPA8, RANGAP1, KRT34, LINC02762, SLC52A2, SPHK1, PLAUR, EIF6, CCL3, PHLDA2, TM4SF1, PFN1,
PSMD2, IL11, IL18, PFDN2, MYL9, CLIC1, SSR3, KRTAP2-3, AUP1, CIB1, VGF, PIM3, ARFGAP1, MAPKAPK2, CD63, SLC3A2, RNF145, RPS19BP1, KIFC3, C11orf24, SLC66A2, TOMM40, CHPF, ZYX, IRAK1,
COTL1, ADRM1, ZNF593, WDR1, UBALD2, RHOF, KISS1, TGM2, ACTG1, DVL1, SPNS1, ITPA, CAVIN1, CIAO2B, ARPC4-TTLL3, MAP2K3, FOXD1, TPD52L2, HBEGF, NOP16, CD81, TMBIM6, YIF1A, TPM2, PUF60,
EXTL3, PLEC, CDC42EP1, UBE2S, EXOSC4, MYDGF, MAFF, SEC61A1, MT1X, TIMM13, CSNK1E, IL24, EFHD2, PPY, DUSP12, GUK1, ZNF598, GRINA, POTEF, SMAGP, HGS, GSTP1, CCNB1, HMOX2, ATG101,
PHC2, PPIF, ETV4, ATAD3A, SNRPB, ITGA5, RBM42, ENTPD6, GADD45GIP1, NXF1, PCSK7, EPHA2, MTCH1, SLC7A5, TAGLN2, RPL37A, SH3BGRL3, CLTB, FSTL3, NUDC, PPP1R14B, MORF4L2, CLMB, IMP4, OSBP2,
TRPM2, PXDN, ARPC1B, PIEZO1, KLF16, PPIB, QSOX1, ARID5A, P4HB, PRMT1, DUS1L, ACTG2, USP36, ATP5F1D, SEMA7A, RPS2, TOMM34, HSP90AB1, DLGAP4, MRPS34, PPM1F, UBB, MT1H, CD59, EIF3G,
CTTN, SURF4, ATF4, ZNHIT1, SH3GL1, MAP7D1, BCAP31, SCYL1, SYTL3, MLF2, ASL, IER3, KCNG1, CD44, PYCR1, TSPO, SMTN, TNIP1, FOSL1, COPE, PSMB3, KRT18, TMEM208, TRAF4, NFKBIE,
EMILIN2, RNASE1, ELOF1, UBTD1, AHSA1, LAMB3, B3GAT3, ERCC1, PSMG3, PPP1R18, CCNI, SLAMF9, MDH2, PLOD3, GLRX, LY6E, IMPDH2, NCLN, TMEM147, LTBR, PLAU, MFSD2B, SIRPA, SLC1A5, TRAF1,
LRRC59, SELENOM, FLNC, TMEM115, MAP1LC3B, RFTN1, PRELID1, TXNL4A, SYNGR2, SCAMP3, MRPS2, DHX37, WDR46, RNF181, JMJD6, DAPK3, DUSP7, SLC39A13, GSTO1, ZNRD2, EIF4EBP1, NME1, LIMK2, IMPDH1, TMED3,
CAPN15, HPCAL1, AURKAIP1, B4GALT2, BOP1, MAPKAPK3, CDC34, NELFB, ARFRP1, INSL4, GNG5, SLC75A1, MAD2L2, IPO4, MCRIP1, TUFM, ARC, PPP1R16A, AATF, ABHD2, YRDC, SHISA5, SERTAD1, AMPD2, TMED9,
SSR2, FN1, EGFL7, WDR74, B4GALT3, AREG, TNFRSF12A, TBCB, NOSIP, RPL29, TOM1, CNN1, RSL1D1, OTUB1, NANS, RNASEK, LRRFIP1, TIMM50, CSNK2B, GRWD1, TRAP1, FARSA, MCL1, YKT6, BAK1,
ITGA3, ATAD3B, ILK, GPR3, TRABD, MYL2, LAMTOR1, DESI2, POP7, ARHGDIA, PTTG1, DCTD, SAA2, FGF5, COPRS, TMEM158, SOWAHC, PI4KB, NRBP1, MFGE8, EVA1A, BIRC5, MED15, TRIB3, GPSM1,
RELB, KLF2, AGO2, PLIN3, CD151, RUVBL2, PTPRF, ASB1, NOC2L, CORO7-PAM16, SLC25A21, PES1, GIT1, AGPAT2, PLEKHB2, MICALL1, MRPL52, AVPI1, GIPC1, SUN2, TADA3, TMX2, RPL8, RRP9, FGF1,
SLC19A1, DCBLD2, RAB35, SSR4, ITPRIP, CTPS1, LRWD1, POMGNT1, SAMD4A, GAS2L1, SLC25A19, STX1A, CCDC85C, ATG4B, MFSD12, SERF2, SLC27A4, HYOU1, POLR3H, FAM50A, MOGAT1, MRPL4, CSRNP1, CCL4, TTLL12,
CLPTM1, MICAL2, BCS1L, DHX30, NFKB2, SRMS, LMNA, PPP1R15A, URM1, DNPEP, PLEKHM2, DDA1, NPDC1, ANTXR2, MRPS26, PI4K2A, CREB5, AIMP2, CLSTN1, HSD17B10, POLR2C, MRPL41, PPP6R1, NOL6, RRP12,
NIBAN2, GDI1, PLK1, NDEL1, ITGB5, ARHGAP22, RPP21, CAMK2N1, RAB32, C8orf33, INF2, PSMD3, MRPL12, TACC1, CEBPB, CTNNBL1, SSNA1, ARF1, TAC4, CSK, ZNF316, OCIAD2, PLXNA1, MAP4, PTRH1,
MED10, PLK3, FKBP4, PTPRN, RPS15, TMBIM1, CDH4, DGKD, COMMD5, SPOCD1, ZDHHC18, PRR11, GAPDH, TEX261, PEA15, RFNG, PIMREG, HLA-E, ALPL, RELT, DCTPP1, EIF5AL1, KCNH8, CENPB, TAF10,
GRAMD1B, DNLZ, GEMIN7, RRP7A, TRAPPC3, KRT81, RAPGEF1, SLC35C1, SFT2D1, TOP1MT, MGLL, NPM3, DYNLL2, SYP, SLC6A8, IL32, CPSF1, IDH3G, VRK3, HM13, PTRH2, DNAJC5, GATAD2A, MLEC, NOC4L,
HSPBP1, RND3, MIIP, SNU13, GRK6, BAG6, VASP, DIAPH1, XPO6, RPUSD1, SNRPD2, KLF6, ETV5, TROAP, CENPT, WWC1, UBA52, LRFN4, GPR176, MAP1LC3B2, YDJC, CST3, TMEM185B, TPM4, HMGA1,
RHOG, AEN, ACTN4, NSMF, CMTM3, YWHAB, RBM14-RBM4, PEX16, KNSTRN, RAC2, BCAS4, SRRT, EXT1, ANKRD52, SERPINB8, MAP3K11, ESRRA, LAMTOR5, PPFIBP1, NPPB, TOMM5, CBARP, SLC25A37, MGAT4B, SZRD1,
PSMC2, RNF126, RALY, FDX2, SMARCD2, ARMC6, ISG20, CCL3L1, NUDT1, RCAN1, PHB2, CCDC124, GFOD1, DPEP3, LSM7, BCL2L12, RGMB, MELTF, SLC25A38, PPT2, CALB2, NOP10, HLA-B, VEGFC, E2F4,
CCDC86, PSMC3, NDUFS7, SACK1G, HOOK2, DOT1L, TBC1D22B, C19orf25, PSMA7, PAM16, FGFR1, NR4A3, POLR1D, BYSL, PRPF31, KIRREL3, FAU, POFUT2, ALG3, EIF1, CLPP, BAG1, AKAP8L, DPH2, MAP1S,
HLA-A, KIF22, ARPC2, COL13A1, CKB, NHP2, CARD19, SYS1, LAMC2, GSK3A, PSMD4, TRMT61A, NAA10, AAMP, STARD3, LZTS3, SREBF2, S100A6, PDCD11, TEAD4, SYVN1, NFATC1, PLOD1, MKNK2, ZNFX1,
ACOT7, SLC25A22, NECTIN2, PSMB7, CANT1, DDX39A, SLC25A39, CD276, NRIP3, TBL3, CORO2B, GPAA1, RHBDF2, TMEM127, MSX1, GTPBP6, EMC6, GRN, NTMT1, GNPDA1, CAPZB, UBE2M, TFE3, COX19, DDX49,
NDUFB8, DAD1, RNASE7, HSPA6

Decreased expression (538):
TUBB, BMP4, TMSB4X, PCLAF, EDN2, PLCXD1, DHRS2, TPM1, GINS2, RRM2, MCM3, MAGED1, TUBA3C, GADD45B, ID1, TYMS, MCM6, MCM5, LOXL4, FOXS1, CXCL14, HSD17B4, LRRN1, CALM2, MDK,
C1orf198, PDLIM1, PIANP, HSPA1A, TMEM37, TPT1, LMCD1, SERPINH1, PCLO, HAPLN1, TRIM16, ALOX5, TUBB4B, GXYLT2, F2R, UCP2, ARHGEF40, DDB2, EEF1A1, GNAS, AK5, PLK2, CAV1, MAB21L4, AKIP1,
FDXR, MCM7, BEX3, CYB5A, BEST1, WNT11, TUBB2B, GSTM4, OSBPL10, DUT, SAC3D1, MUSK, CDK4, TRIR, ZXDB, NFKBIA, ARL4C, KRT10, RPL5, COL1A1, RHOBTB3, TK1, RPS20, TOP2A, HRCT1,
NAP1L1, MXD3, LAMA5, PTMA, SSC4D, CDKN1C, POLA2, CIRBP, APOBEC3B, TMPO, CENPM, RMI2, DEPP1, GABARAP, ACAA2, PRAME, RPS4X, LRIG1, CNPY4, LYPD1, AP1M2, SYNGR1, STMN1, CD70, RPL34,
SUMO2, ACKR3, CPA4, AHNAK2, AMIGO2, ST6GALNAC5, VMP1, CSDC2, HPS4, IMPA2, RNF187, TNNI3, TP73, KTN1, SUOX, ARL6IP1, RAB11FIP4, SOX4, SNRPN, TUBB6, CARHSP1, LRRC37B, MFAP2, KREMEN2, UGP2,
TNS3, DYSF, RPL32, PLCE1, RBP1, ACO1, NME3, RPS8, RPS27L, RBFOX2, LSM3, ALDH3B1, ZNF467, C1QTNF2, PLAC8, SRSF2, HBP1, PRKRIP1, AMPH, DAND5, CSDE1, GTPBP3, SMAD6, FEN1, EID1,
QPRT, TOR3A, SH3BP5, MOV10, PODNL1, COL16A1, YWHAQ, ABLIM1, XPO1, KRT8, SIVA1, ANXA8L1, RPL12, ASS1, ZKSCAN2, TNNT1, KLK6, CLPTM1L, XPC, UXT, NBAS, IER5, CHAMP1, CRIP2, TGFBI,
FAM111A, TFDP1, HNRNPD, PMEPA1, RARRES2, CSTB, MAGEF1, NDN, WNT6, CTSC, RBM3, SYTL1, NFIB, NREP, PLCD1, PDXK, UBC, NCAPH2, TBC1D2, RPL23A, TMEM106C, DDX17, AMZ2, UBE2L6, CRYAB,
RPS12, SCD, CCDC12, TUBA1B, FXYD6-FXYD2, DNMT1, JPT1, CPA5, CCDC80, TGM1, FZD2, ELAVL1, IRS1, CCNG1, MN1, EFNA1, HCFC1R1, TMEM200C, NSG1, CDC6, MTHFD2, LOC102724023, TMSB15B, ADGRG1, ASH2L,
TNNT2, GPX1, PPM1D, PER3, MAGED4B, PIK3R3, HNRNPDL, CDKN2C, RPS3A, DONSON, AP4M1, PXMP2, ARID1A, NPC2, CNFN, YY1, DUSP15, DHRS1, AOPEP, GAMT, NDUFS2, BNIP3L, NTPCR, RUSC1, RPL3,
SCX, FOXP1, RPS27A, SYCE1L, CBX4, CDC42BPA, GINS4, CCDC102A, HMGN2, TCF19, RBBP4, TARDBP, THRA, TUBA4A, SDR39U1, SPACA6, ARL3, ADNP, LARP6, CREB3L1, PDLIM2, SRP14, VAMP1, CHRAC1, SLC12A7,
PINK1, DNAJC9, RPS3, NOTCH3, NEURL1B, RPL13A, SVIP, RPS23, KCNJ3, SEPTIN3, KRT80, ERG28, ANXA10, SDC2, SALL2, E2F1, ANP32B, CFH, RTL8B, SOCS1, GLIPR2, EEF1A2, TCP11L1, RPS6, RAB7B,
CCDC34, MYH10, GINS1, CBX5, SYNPO, TRMT5, PRKD3, DHX9, KANK2, NBEAL1, HR, PKP2, ZMYM3, PIDD1, CAND1, KCNK1, CLIP3, SPARC, C1D, FTL, CBX2, SMIM29, WFS1, RAB26, ATXN10,
ERBIN, NINJ1, C19orf81, STARD5, ARHGAP29, WNT5A, TPGS2, HOXA10, MCM4, ARLN, FTH1, LAMTOR4, RNF11, TLN1, SNX7, RNASEH2B, IDH1, CLSPN, TP53I3, GSN, TAF9, APLP1, SERPINB6, NDRG3, CCDC24,
NMRK1, RCOR3, RPL7, SIN3A, HAUS4, CXXC5, IRF2BP2, ERV3-1, TUBA1C, RIMS3, ESCO2, ACSF2, EI24, EID2, ARFGAP3, CLTC, UBL4A, CDCA3, SYNGAP1, HMGN3, TSC22D1, ANAPC11, CDK2AP1, SP3, CENPH,
SLC38A2, ZNF821, CHST6, RTF2, ARSI, ZNF608, ROGDI, ZNF749, KMT2E, PTP4A3, HNRNPA3, RBBP8, PARD6G, IDH2, LPCAT3, KATNAL1, CCDC9B, TEF, S100A10, LDHB, CCDC74A, GLS2, ZDHHC4, ARMCX2, ANP32A,
DIPK1A, CTSL, USP32, TUBA1A, GLO1, NXN, CRABP2, BMP5, LDLRAD4, CHAF1B, SREBF1, DCHS2, CSTF1, EIF2AK2, RNF138, RBM5, NLRX1, AJUBA, KHDRBS1, PCNA, ANAPC15, MINDY4, RABGAP1, TIMM8B, MMP2,
ECH1, CAPRIN1, IP6K2, C20orf96, OSBPL9, INHBE, ALPP, PPP1CC, SLF2, N4BP1, COMTD1, S100PBP, PDK2, RPL10A, CDC42EP3, DSN1, TCF7L2, RAP2B, BTG2, TNRC6B, RPS18, HDLBP, THOC6, TMEM255A, FANCC,
SDC1, SLBP, CCDC74B, MRPL57, ZWINT, TAF7, SELENOH, CHD4, SH3BGRL, REXO2, ZNF32, WDR76, KNOP1, TRIM5, CBX3, GTF3A, IFI27L2, TUFT1, SHOC1, TP53I11, HSD17B14, KIAA1671, RPL27, VAMP2, TSGA10,
MOB3B, WWC3, E2F2, RFK, PHF13, ZFP90, CX3CL1, OGDHL, PRDX3, GATAD2B, RPS11, GPRASP2, INTS14, PSPH, MMP24, NES, KAZALD1, HOXA11, HNRNPA1, TMEM254, SFR1, PXYLP1, S100A4, TMA7, SEPTIN5,
DNAJC21, SELENOW, PRKDC, ITGB3BP, TEAD2, TMEM80, ARMC1, EIF3L, HNRNPA0, NYNRIN, TMPRSS3, PEX2, SET, PNRC2, PRRC1, RPS7, HUNK, SPTB, SNX2, MISP, PCBD2, GLP2R, FKBP9, MELK, PGM1,
MAGED4, EPDR1, BLOC1S5, FBXO2, POMZP3, FBXO5, CHMP1B, BMPR2, SEMA3B, ZNF281, MRFAP1, MESD, ZBTB24
